# DCP2

Organism: Homo sapiens
Source: Harmonizome dataset CM4AI KOLF21J CRISPRi Gene Perturbation Atlas
Set type: gene perturbation
Association: gene-gene perturbation associations by differential expression of gene A following perturbation of gene B
Measurement: gene expression by RNA-seq

decapping mRNA 2. The protein encoded by this gene is a key component of an mRNA-decapping complex required for degradation of mRNAs, both in normal mRNA turnover, and in nonsense-mediated mRNA decay (NMD). It removes the 7-methyl guanine cap structure from mRNA, prior to its degradation from the 5' end. Alternatively spliced transcript variants encoding different isoforms have been noted for this gene.[provided by RefSeq, Jun 2011] (NCBI Entrez Gene Database, 167227)

Increased expression (280):
RTL9, GPR33, BTC, PNLIPRP2, TREX2, PNLDC1, CSF3R, DUSP9, H3C13, SPI1, MYRF, WNT3A, DRD2, RNF227, PDE6A, GALNT5, CACNA2D4, FAIM2, EPN3, OPN1SW, CCN6, PTGER3, LOC124902436, TCP11, BFSP2,
VSX1, TNFRSF9, TAF9B, DOK2, NEUROG3, ZNF324B, DRP2, KL, HTR3C, TAS2R13, KRT86, OR51I2, AMH, STOML3, TLE7, IRX4, PLAAT4, MT3, XPNPEP2, RHOJ, KRTAP12-1, LEP, SPAG8, ACY3, KISS1R,
LGALS4, PTGS2, BMP5, TMEM215, RHOXF2, ZIC4, OVOL3, CARD18, FGD2, SLC45A2, RSPH6A, CYP2E1, TMEM176B, DIRAS3, HRH4, MEOX1, IL36B, LOC390937, TUBA3D, TBX20, ZNF98, SYCP2, TEX101, TNFRSF17, PIGZ,
DCAF4L1, UBL4B, EPPIN, OLIG3, ADH1A, GABRA4, TNFSF10, ADAD2, HCRTR2, FBLN5, IL16, CXCL2, TYRP1, KCNJ1, BARHL1, C1QL4, OR2B6, HORMAD1, UNC13C, HIVEP1, CLEC19A, OR10A2, ASZ1, BAAT, SLC7A9,
CPNE8-AS1, ZAR1, SERPINA9, DHH, PPP1R14D, LINC02268, LITAFD, IL9R, FGR, LMOD3, CAGE1, PRM1, SLC52A1, TDRD10, FAM177B, CPA2, C17orf113, APOC4, C8orf90, CGB7, EPHA5, TPPP2, CLEC9A, EFCAB12, PHGR1,
IGIP, SPMIP1, SERPINB3, COXFA4L2, HPGDS, ZNF831, LOC124900192, EFCC1, COX7B2, SPDYE8, CIMIP4, SYNGR4, SLC6A20, RGS4, SPATA31H1, HMGB4, SPMIP7, RBBP8NL, GOLGA8J, CYP1A2, LORICRIN, SP100, MAJIN, ACSM4, KIF4B,
PRSS57, IL12A, KCNC2, FBXO39, CLEC20A, EPX, PSORS1C1, TMEM156, NNMT, THEM5, IL10RA, DMRTC1, FGF10, CCN5, SCN3A, ODAPH, NACA2, HSD17B13, SMIM31, UBQLNL, RGSL1, HHATL, LCT, LAYN, DYDC1,
CXCR6, GLOD5, ACP4, DGAT2L6, KRTAP5-11, POP7, TRIM71, SPRY1, LONRF1, GRPR, ZNF354A, CHML, KLF6, RAPSN, XPNPEP1, ZNF799, CD24, CNMD, NDUFS3, ARHGAP18, NIPAL1, CLDN11, PLSCR1, ATXN3, XBP1,
ANKHD1, TNRC6A, PLPP3, SPAG7, RAB5A, TRAPPC13, TP53RK, CDR2, UBTD1, BTG1, SUCLG1, COL19A1, ANXA1, KCTD11, GNAQ, DTL, BMAL2, C2orf69, GJA1, MED8, SOX4, PIKFYVE, ALDH6A1, CPEB3, COQ8A,
TESMIN, ZNF454, PPP2CA, COQ10B, GAL, PSMD13, WBP1L, PSORS1C2, GALNT9, TRIM72, HS3ST3A1, TMEM229A, RHCE, SEC23IP, DNAAF19, VSTM1, POU3F1, CSTB, LHFPL5, BCL2, RHOH, NFYC, SFRP4, GSK3B, IGF2BP1,
SGSH, PPFIA1, PACSIN3, SHCBP1, ACAD8, PIK3CA, SPRY4, SUPT5H, KLF10, APOBEC3B, MAN2A2, ZNF438, MYRFL, P2RY1, MYORG, NUF2, CCDC181, ADPRM, MORN1, TUBB3, ARPC5L, IRGQ, PER3, EYS, ASXL2,
ZFP36L1, EDEM1, FAM163B, IFT25, HMG20A

Decreased expression (135):
GUCY2D, ELF4, ZNF841, TNNI1, ALX3, FNDC5, ABTB1, ANXA13, FIBIN, PTP4A1, TMEM233, SAMD15, RAD51AP2, CD68, BTNL2, LOX, ARSA, FAM184B, SERTM1, LCA5L, OSR2, LOXL4, LY6G5C, HEATR9, RPLP0,
TMIGD2, VCX3B, TCAP, DLX3, CMKLR2, DCP2, SLC25A34, EIF4E1B, UPK1B, NHLH2, SHISAL2A, TEKT5, DAPL1, RPL4, GPR146, IP6K3, SUSD4, ZNF446, TMEM131, RAB5IF, VWA5B1, PCSK2, KLK1, ATP1B3, CCDC40,
ADAMTS19, H3C11, CCDC183, CCDC122, ABAT, THYN1, ANKRD18B, DNA2, RGPD6, C18orf32, MAPRE2, RPS8, SHMT1, LRRC8B, MARCHF10, XK, NCAN, SDCBP, EEF1A1, FBXW8, RSRP1, IFI16, CDH12, CCDC39, XPA,
RPL28, MTHFD1, PHF1, PDHA1, CACNA2D1, SPAG4, IL6ST-DT, ITIH4, SFRP1, DPYSL4, NOTCH2NLC, PKIB, HSD17B11, GPR39, GTPBP1, PHLDB3, ATG13, NUP93, CAMKV, ICAM1, ZNF142, FMO1, RPS2, G3BP1, REM2,
ACADVL, PLPP2, MAGED1, GALNT12, MICU3, ETV4, KIF23, CCNT1, SMARCD3, DTD2, SNX2, AMFR, RILPL2, PNPLA4, CPNE7, SGK3, SPG21, AP2B1, ANGEL2, STAU2, FAM8A1, VILL, RAB26, ALG1L2, LRRC20,
TRPC1, MSL2, TSPAN18, DNAH7, ALS2, NNAT, PPP1R9A, NCBP3, LIN28A, ZNF138
